Organism: Mus musculus
Source: Enrichr library RNAseq Automatic GEO Signatures Mouse
Set type: genes differentially expressed between conditions of a GEO RNA-seq study

Up-regulated or higher (250):
1110032F04Rik, 1700003F12Rik, 1700028K03Rik, 4930518I15Rik, Abca3, Abcb10, Abcb4, Abcg4, AC132444.6, Acp5, Acsl6, Acss1, Adam33, Add2, Agpat3, Agrn, Ahctf1, Alad, Alas2, Ampd3, Ank1, Ankrd23, Apeh, Aplp2, Aqp3,
Arhgef12, Arl9, Arrb1, Art3, Asb17, Asns, Atp1b2, Atp6v0a1, Atp7b, BC005561, BC021767, Bcar1, Bcl2l15, Bex4, Bloc1s2-ps, Blvrb, Btaf1, Btnl10, Cachd1, Cacna1g, Camsap2, Caprin2, Cbx3-ps6, Ccdc24, Ccl24,
Ccne1, Cd24a, Cecr2, Cep76, Cited4, Clcn3, Cldn34c1, Clec1a, Cnnm1, Col14a1, Col5a1, Cpne7, Cpox, Cracd, Crip2, Cyp27b1, Cyth3, Daam1, Ddah1, Dmrta2, Dmtn, Dnaja4, Dync2i1, E2f2, Ell2,
Epb42, Epor, Ercc5, Ermap, Evi5, Fabp3, Fabp4, Fam234b, Fbxl13, Fech, Fgd6, Fhdc1, Fth1, Gclc, Gje1, Glrx5, Gm10557, Gm10780, Gm11693, Gm12481, Gm13146, Gm14416, Gm15791, Gm18186, Gm20482,
Gm21988, Gm26965, Gm29164, Gm4353, Gm45186, Gm4724, Gm6061, Gm6104, Gm6397, Gm7335, Gm8116, Gm8181, Gm9761, Gpsm2, Grb10, Gstp2, Hba-a1, Hba-a2, Hbb-bs, Hbb-bt, Hbq1b, Hcn3, Ppox, Hebp1, Hesx1,
Hmbs, Hoxc4, Hsd11b2, Igf2r, Iqank1, Kel, Kif5a, Klhl10, Klhl23, Lmna, Lpar3, Lpcat1, Lpin3, Macir, Map4k5, Marchf8, Matcap2, Mical3, Minpp1, Mns1, Mpzl3, Mrto4-ps2, Mst1, Myh10, Myh7b,
Myo1d, Ndrg4, Ndst3, Necab1, Nipa1, Nprl3, Nudt9, Or12j5, Or6k2, Pakap, Pate14, Pdia2, Pfkm, Phf10, Phospho1, Piezo1, Pigq, Pkdrej, Pkhd1l1, Pklr, Pla2g12a, Pla2g4c, Plxdc1, Popdc2, Ppp1r15a,
Prss8, Ptch1, Ptk2, Ptpn13, Rab3il1, Recql4, Reep6, Reps2, Rfesd, Rflna, Rfx2, Rgcc, Rhag, Rhd, Rint1, Rmdn3, Rpl36-ps12, Rplp1rt, Sack1g, Sapcd2, Septin8, Serinc5, Serpinb13, Sh2d4a, Slc11a2,
Slc16a6, Slc1a3, Slc22a23, Slc25a21, Slc25a37, Slc29a1, Slc30a10, Slc37a3, Sat2, Slc39a8, Slc40a1, Slc41a3, Slc4a1, Sowaha, Sox6, Spata21, Spire1, Spta1, Sptb, Ssx2ip, Steap3, Ston2, Stx2, Tars3, Tent5c,
Tfr2, Tfrc, Tincr, Tjp1, Tlcd4, Tm4sf20, Tmem150c, Tnfaip2, Tnfrsf14, Tnfrsf23, Traf5, Trappc10, Treml4, Trim10, Tspan33, Ubac1, Usp32, Usp46, Vangl1, Vwce, Zbtb46, Zdhhc14, Zfp185, Zfp652, Zfp941

Down-regulated or lower (250):
1700025G04Rik Abi3 Abr Acvr1b Adgrg3 Adgrl4 Adss1 Aim2 Akt3 Alox5ap Amy1 Angpt1 Arap2 Arhgap18 Arhgap25 Arhgap27 Arhgap30 Arhgap32 Arhgdib Arhgef18 Arhgef6 Arid3a Atp10a B4galt4 Bahcc1
BC035044 Bcl9l Bcr Bex6 Cacnb2 Calcrl Ccdc8 Ccl4 Ccl9 Cd180 Cd244a Cd27 Cd34 Cd69 Cd93 Cebpa Cebpd Celf2 Chn2 Ckap4 Clec4e Clip2 Cmtm7 Cnn2 Coro1a
Coro2a Cpa3 Csf1r Csf3r Ctla2a Ctla2b Ctsg Cxcr4 Cxxc5 Cyth4 Dock10 Dock11 Dok3 Eeig1 Efcc1 Egfl7 Eif4e3 Elmo1 Emid1 Hlf Erg Etv6 Exoc3l2 F13a1 Fam107b
Fam181b Fam43a Fcgr3 Fchsd2 Fes Fgd5 Fli1 Flt3 Fmnl1 Fmnl3 Fscn1 Fut7 Fxyd5 Gcnt2 Gimap1 Gimap6 Glipr1 Gm10384 Gm12226 Gm7694 Gmfg Gnaq Gng2 Gpr171 Gramd1a
Gria3 Gsn Gvin3 Hcls1 Hhex Hmga2 Hoxa10 Hoxa9 Icam1 Idh1 Ifi47 Ifitm1 Ighm Ikzf2 Il12a Il15 Il16 Il18rap Il21r Inka1 Inpp4b Ipcef1 Irf1 Irf8 Itga9
Jdp2 Kcne3 Elk3 Klhl6 Laptm5 Lax1 Lcp2 Limd2 Lpcat2 Lratd2 Lsp1 Ly6e Lyz2 Macroh2a1 Map3k8 Mecom Mef2c Meis1 Hgf Mex3b Mn1 Mndal Mpl Mpo Mycn
Myo1f Myo1g Nbeal2 Ncf1 Ncf2 Ncf4 Neurl3 Nfam1 Nkx2-3 Notch1 Tec Nrros Parp8 Parvg Pdgfrb Phldb3 Pik3ap1 Pik3cg Pak1 Plac8 Plcb2 Plek Plekha2 Plekho1 Ppm1h
Ppp1r18 Psmb8 Pstpip1 Ptpn18 Ptprc Ptpre Ptprm Rab27a Rab31 Ramp1 Rassf2 Rassf5 Rbpms Rcbtb2 Rgs1 Rgs14 Rgs18 Rgs2 Rgs3 Rin3 Rnase6 Rnf130 Runx2 Sash3 Satb1
Scin Selp Sla Serpinb1a Sh2d3c Sh3bgrl3 Siglecf Sirpa Slc22a3 Slc25a45 Slc35d3 Slc43a2 Slco3a1 Slco4a1 Sox4 Sp140 Spi1 Sptbn1 St8sia4 Stat4 Sting1 Syk Tagap Tbkbp1 Tes
Tespa1 Tet1 Tgfbr2 Thsd1 Tie1 Tifab Tmem176b Tmem229b Tmsb4x Tnfaip8l2 Tnfrsf1a Trps1 Tspan2 Twf2 Tyrobp Unc93b1 Vav1 Vav3 Vipr1 Vsir Wdfy4 Zfhx3 Zfp608 Zfp710 Zyx

Gene list: Quantification Vivo Erythropoiesis Nascent GSE159229 3
Study: GSE159229
